Gene list: WEE1
Organism: Homo sapiens
Source: Enrichr library LINCS L1000 CRISPR KO Consensus Sigs
Set type: genes differentially expressed after knockdown, knockout, mutation or overexpression of the named gene
Resource: https://maayanlab.cloud/sigcom-lincs/#/Download

Up-regulated or higher (241):
CCNB1 UTP14A HNRNPL GADD45A GOLGA2 UBXN1 EIF5 AQP3 FCHO1 KRT19 CEACAM6 FCGR3B EHF SQSTM1 SCD BAMBI ANXA5 KPNA2 LAMP5 PPP1R3C GAB2 WASL VTCN1 ALCAM NXF1
CPM ELF3 KRT14 KLK11 PERP FCGR2A NFKBIA KRT10 PILRA CRISPLD2 PON2 AKIRIN1 TNFAIP6 TM7SF2 GNA11 NAXD KLK10 ASAH1 USP3 CXCL3 NCF2 MAFB TFPI2 CASP2 PLCB3
PLAU KRT17 MAP9 NEFH CYBA MALL SFRP4 FKBP11 LIMCH1 LRCH4 RTL8C NPRL2 EIF2S3 EMP1 FCGR2C CLEC11A S100P TAX1BP3 PTP4A1 RUFY1 SLC39A6 LYPLA1 HNRNPA0 CIAPIN1 SERPINB2
CYP24A1 ASRGL1 GRB14 CD163 GADD45B TTC39A SCGB1D2 SPIN1 PHLDA3 CRISP3 PSMC4 ANKRD11 JUP SLPI CD14 HTRA1 NFAT5 AREG PJA2 CXCL8 KRT16 EIF5A ARHGEF2 TUBA4A IFT20
CYTH2 DSP CD9 MAP7 GAS6 MT1X KRT7 BRD2 STXBP2 CRABP2 IER5 SMAD6 AZU1 RRP12 NDUFS7 KLHL24 MAD1L1 EREG LTBP3 LMO4 LIN37 IRS2 FGFR3 MAPKBP1 HMG20B
SPINT2 BCL3 PPP3R1 MAPT GPSM2 IGFBP5 ODC1 ANO1 NRIP3 DVL1 SNAI2 ABHD6 INTS8 TOB1 SLC14A1 CX3CR1 TMEM259 SLC7A7 CAPN1 TUFT1 OXA1L COMP PAPSS1 CCDC92 FTH1
TRIM29 UPK3B TPSAB1 GLA MYCL PLK1 NT5E PLEKHM1 ELN RRS1 SLC35D1 SCGB2A2 PCDH9 MKNK2 TRMT112 MFAP3L AMPD2 HMOX1 SULF1 SIK1 RAP2A ETHE1 ING1 GPM6B EMP3
RBM34 IGFBP4 KIF14 TGM2 PFDN6 MUC1 UQCRC1 STEAP1 TPBG TRPM4 SAT1 CDKN1A SLC4A4 TFF1 UBE2S TMEM47 DNAJB2 IRS1 RFC5 HIGD1A G0S2 ITPRID2 FST CYBB ENC1
FGG INHBA EFNB2 UBE2M SLC26A2 TTYH1 MT1F PHACTR1 WIPI1 TPSB2 CANT1 ALOX5 CTSZ KLF9 SLC30A1 FCGR2B KLF5 HERPUD1 MMP7 ANKRD10 GRK2 FCER1G NBPF10 ID4 S100A6
PTGS2 CDA BGN BTG1 TSPO MID1IP1 MRPS12 RPF1 CHST1 MT1G LCN2 CAST PRODH TIMM22 CUEDC1 CCL13

Down-regulated or lower (248):
SERPINA1, WWTR1, NUCB2, RANBP1, AMPH, SMAD1, FANCL, GINS1, RBP1, TRIM14, KIF5C, IFI16, USP9Y, FGFR1, IFITM1, FNBP1, UBB, RGS13, MCM10, MYBL1, ASAP1, LGALS3BP, ADAM19, GZMK, CHN1,
FZD7, FANCG, SULT1C2, CCL19, HDAC1, RMI1, PIP4K2A, TMEM14B, BRCA1, GZMA, ENPP2, MAOB, RFC2, TARP, ZMYND8, GIMAP4, ACTG2, PRPS2, LAP3, NTRK2, NRIP1, LAMA4, EGR2, DNMT3B, TARBP1,
TNFSF10, PDE4B, STMN1, TMEM131L, SOCS1, P2RX5, SRPX, DCLK1, TRAF5, SVIL, ADGRG2, BMP4, HOXC6, IFT52, ASF1B, CENPU, IFI44, DHTKD1, MCM6, RETREG1, OASL, ITK, FBXO11, AKR1B10, ALB,
IQGAP2, MET, GINS2, MSH2, SLC27A2, ADAMDEC1, RPN2, SELL, NELL2, LYZ, CA9, COCH, RRM2, CD200, KLHL3, DDX3Y, ENOPH1, PCLAF, KMT2A, NFE2L3, TMSB15A, PTK2, DEFA6, PRDX2, TFPI,
TUBB2B, IKBKE, KDM5D, ACAT1, SMCO4, MATN2, GNAS, TLR4, PTPRZ1, SDC2, ARNT2, ABCC1, PLAC8, SORL1, FZD6, COLEC12, CTSC, CCNI, SFRP1, PDGFC, SEPHS1, SYNM, ALDH1A1, RFTN1, MELK,
AQP1, VWF, LCK, PRKDC, DCK, IFITM3, PSIP1, PTN, ACAA2, WEE1, HACD1, CDS1, CXCL13, SEMA4D, CCNE2, COL4A1, PHACTR2, SYNE2, SLC2A4RG, NCAPD3, CTSW, MCM5, CD99, PASK, SNCAIP,
DUSP2, SERPINB9, TTI1, AKR1C3, CLU, MTCL1, ITM2A, PHYH, EZH2, ATP8A1, SOX11, ADAT1, NID1, CBR3, MCAM, ITIH5, CFI, HTR3A, LTF, IFIT1, TMEM97, CD3D, CAND1, CCL21, CPB1,
ITPR1, DNAJA3, CXCL14, CD93, IFI44L, RPIA, MYBL2, GCH1, PACSIN2, SKP2, TFAP2C, PRKD3, IFITM2, DCLRE1C, DIDO1, LPP, CD96, CCNF, RRM1, DLK1, BST2, TYMS, RPS4Y1, RBPMS, ABLIM1,
NES, PXMP2, NRN1, ADCY3, GPC3, MGST2, MXRA7, ZNF107, MGP, EIF1AY, ZDHHC6, TMEM255A, NHERF1, ZEB1, ACKR1, DTL, APLP2, SERPINF1, C7, MSH6, NUP85, GAL, CRYBG1, TOX, MPZL2,
FGF13, APOB, UGP2, B4GALT5, DPYSL3, LIMA1, OXCT1, CDC7, DEFB1, ATP9A, GYPC, GIMAP6, ERLIN2, MCM2, RNF38, CXCL10, HERC5, MDK, MX2, SERPINB6, STAP1, PRKCH, NXN
